Set: CPC017 A549 6H-medrysone-10.0
Species: Homo sapiens
Database: Enrichr library LINCS L1000 Chem Pert
Set type: genes differentially expressed after treatment with a drug or compound
Resource: https://clue.io/

Up-regulated or higher (108):
AHCYL2 COPS8 TM6SF1 AFF1 COPS7B CCP110 MYOZ1 FRMPD1 CYP1A2 ALDH9A1 LAP3 CLEC1B ADH5 CCKBR IL16 DBI ZXDB NTRK2 PWP1 IRS1 LPCAT4 CCDC59 TBC1D1 DCAF6 DSN1
BTF3P11 HNRNPH2 MIA2 ATP2B1 CDC14A PTMA RFPL3 ALOX5AP EDA ADRA2B C11orf71 XK PPFIBP2 HTR5A ZWINT PRDM2 KAT8 APOBEC3A CCDC144A PPIA RREB1 SYNRG ETF1 PRPF40A NCR3
PAGR1 TRIM13 LGI1 PRCP APOBEC3B PELP1 REEP4 THRA CFAP68 PREPL ADRA2A NPRL3 KDM4C PPP6R1 PLXNB2 PSG3 RPA1 ITPK1 KIAA0509 P2RY2 NRSN2 ERG28 NOX1 GLUL NR4A3
FZD9 ZNF451 CYTH1 KAZN OR10J1 CCL17 CH25H ADAP1 TERF2IP ALDOA NPHP4 ITGBL1 UBQLN2 KIF17 IL22RA1 APBA1 LILRB3 TCF12 BTBD2 ITPR1 FRZB ARFIP1 DAPK1 NR4A2 ACO2
NPEPL1 HDGFL3 EFCAB14 UBR7 HUNK BCL6 CENPS IFFO1

Down-regulated or lower (59):
AAK1, ABCA5, ABCA6, ABHD5, ADAMTS2, ADGRB3, AGPAT4, AHNAK, AKT1, ANO1, ANO2, B3GALT1, B4GALT1, BAHD1, BIN1, C6orf62, CACNA1I, CARMIL1, CASKIN2, CCL5, CCNF, CCNL2, CD8B, CDC40, CDHR1,
CDKN1C, CDKN2D, CEP135, CIB2, CLDN7, CPNE6, CTRB2, DHRS2, DKC1, DNAJC4, DNPH1, EIF4B, ERLIN1, FDFT1, FPGS, FPR3, GABRA4, GATA3, GPRASP3, GTF2E2, GYS1, KNOP1, MAP2K4, NPC1, NPR2,
NUP62, PRB1, PROS1, PTK2B, RAC2, SH3BP5, SLC25A16, SZRD1, XBP1
